ELP5
Homo sapiens, CM4AI KOLF21J CRISPRi Gene Perturbation Atlas, Harmonizome

Up-regulated genes (199):
ABCA10 ACBD6 ACSS3 ACTR1A ADAM21 ADAMTS18 ADRA2C AIMP1 AKR7A2 ALB ALPK2 ALX3 ANK3 ANXA10 AQP10 AQP6 ARHGAP31 ASIC3 BCAT2 BRINP3 BSPH1 BTF3L4 C1QTNF8 C20orf144 CABCOCO1
CACNA1S CACNG1 CACNG3 CCDC125 CCDC190 CCDC83 CCDC91 CD8B CEP19 CGA CHRM3 CLDN5 CLDN9 CLEC17A CLXN CNTNAP3 COG5 CPSF4L CSRP3 CX3CR1 CXCR6 CXorf65 CYP4F12 CYSLTR1 DBX2
DHX37 DLK2 DMBX1 DNAAF1 DNASE1L2 DRD2 ELF4 EML1 ERICH6B ERP44 EVPLL FCAR FCN1 FKTN FMOD FMR1NB FOXC1 FZD1 GAB4 GALE GALNT5 GCSAML GIMAP4 GIP GMCL2
GOLGA6B GOLGA6L4 GPR150 GPRC5A GRAP GRK5 HCLS1 HES7 HIKESHI HNF4A ILDR2 ISLR2 ITGAL KAZALD1 KCNK4 LDLRAD1 LHX4 LITAFD LMAN1L LOC122526780 LRRC14B LRRC32 LYPLA1 MAB21L3 MACF1
MAG MAGEB17 MCHR2 MED13L MROH5 MS4A15 MS4A6E MT1A MYOT MYZAP NAA11 NDUFS6 NLRP6 NUTM2B OCM2 ODAD1 OLIG3 OMA1 OR14A2 OR4D2 OR52N5 OR52P1 ORM1 PABPC1L2A PCDHB1
PCDHB4 PERM1 PFN3 PHACTR3 PIWIL1 PLAC8L1 PLVAP POPDC2 PPP1R14D PPP1R3A PRLHR PROP1 PRR35 PRRT1B PSENEN PTCRA PTGFR PTTG2 RASGRF2 RBBP8NL RGCC RGR RIPK2 RNF41 RSPO1
SAA1 SALL1 SEL1L3 SERPINB2 SERPINB4 SH2D1B SHROOM2 SKOR2 SLC22A3 SLC7A9 SLC9C2 SNPH SPI1 SPRR2B SRGN STAB1 STK24 STRA8 STX16 SULT2A1 SYNGR4 TACC2 TAS2R13 TECPR2 TENT5D
TEX38 TMCO2 TMEM191B TMPRSS4 TNFRSF10B TRIM55 TRPM1 TSGA13 TSPAN32 TUBB8 TXNDC2 UGT1A7 UGT1A8 UNC93A URAD VPS37A ZBED6 ZBTB21 ZDBF2 ZFP57 ZNF208 ZNF33A ZNF341 ZNF683
